Organism: Homo sapiens
Source: Harmonizome dataset DeepCoverMOA Drug Mechanisms of Action
Set type: drug perturbation
Association: gene-small molecule associations by differential expression of gene following small molecule perturbation
Measurement: protein expression by mass spectrometry

High expression (99):
CREB3L2, SPC24, CCN3, COA4, SEC24D, NUCB2, FICD, BOLA1, RPGR, CDC26, E2F8, SOX4, CHPF, CDC25B, ERH, TMEM39A, ATF6B, DUOX1, EXO1, MED29, CRCP, MXRA7, PRELID1, KMT2E, PMF1,
KMT5C, C9orf40, DIAPH3, CADPS, HNRNPA1, CIB1, RRM2, NEIL3, JAG1, GLRX, DNAJB9, RPP25, HNF4A, KATNBL1, JPT1, C12orf57, BRIP1, TOX2, TIMM8B, TNFRSF6B, MPZL2, DGCR2, PXDN, HID1, CSTF2,
GREB1, SERPINC1, COX5A, DNAH9, PJA2, TMEM260, USP53, CCNF, RAD51AP1, EXT2, ZCCHC24, ZNF544, RPL26, MAPKBP1, ZNF286B, RPLP1, H3C1, SYTL3, TIMM9, DPY30, FBXO5, FUBP1, PABPC1, SPC25, SHANK3,
UNC80, NIN, USP1, ESCO2, CDR2, HYPK, MANF, NR4A1, FAM3C, PDIA4, LOXL2, SLC38A10, STK17B, NENF, PGM3, E2F2, MCL1, PCLAF, SPINT2, GMPPA, FKBP14, AKT1S1, MUTYH, SEC61A1

Low expression (99):
- FAM241B (family with sequence similarity 241 member B)
- KMT2B (lysine methyltransferase 2B)
- KSR2 (kinase suppressor of ras 2)
- DNAJB12 (DnaJ heat shock protein family (Hsp40) member B12)
- BAD (BCL2 associated agonist of cell death)
- DNAJB14 (DnaJ heat shock protein family (Hsp40) member B14)
- KMT2C (lysine methyltransferase 2C)
- CEP112 (centrosomal protein 112)
- CDKN1A (cyclin dependent kinase inhibitor 1A)
- GVINP1 (GTPase, very large interferon inducible pseudogene 1)
- DHRS1 (dehydrogenase/reductase 1)
- CYP51A1 (cytochrome P450 family 51 subfamily A member 1)
- RARG (retinoic acid receptor gamma)
- ZNF175 (zinc finger protein 175)
- PIP (prolactin induced protein)
- SARAF (store-operated calcium entry associated regulatory factor)
- WSB2 (WD repeat and SOCS box containing 2)
- VGF (VGF nerve growth factor inducible)
- DIPK1B (divergent protein kinase domain 1B)
- NR1D2 (nuclear receptor subfamily 1 group D member 2)
- COL11A1 (collagen type XI alpha 1 chain)
- BCAM (basal cell adhesion molecule (Lutheran blood group))
- SMURF1 (SMAD specific E3 ubiquitin protein ligase 1)
- TP53 (tumor protein p53)
- GOSR2 (golgi SNAP receptor complex member 2)
- PLIN2 (perilipin 2)
- HEATR5A (HEAT repeat containing 5A)
- SMIM19 (small integral membrane protein 19)
- ATP5IF1 (ATP synthase inhibitory factor subunit 1)
- RNF7 (ring finger protein 7)
- CYP4V2 (cytochrome P450 family 4 subfamily V member 2)
- IER2 (immediate early response 2)
- DYNLT2B (dynein light chain Tctex-type 2B)
- HIKESHI (heat shock protein nuclear import factor hikeshi)
- ZNF282 (zinc finger protein 282)
- HSPA8 (heat shock protein family A (Hsp70) member 8)
- MDM2 (MDM2 proto-oncogene)
- CYB5D2 (cytochrome b5 domain containing 2)
- LTAP1 (lipid transport auxiliary protein 1)
- FGFR1 (fibroblast growth factor receptor 1)
- FTL (ferritin light chain)
- ABTB3 (ankyrin repeat and BTB domain containing 3)
- CLCN2 (chloride voltage-gated channel 2)
- APOBEC3G (apolipoprotein B mRNA editing enzyme catalytic subunit 3G)
- TMEM64 (transmembrane protein 64)
- MFSD6 (major facilitator superfamily domain containing 6)
- RNF115 (ring finger protein 115)
- ERCC6 (ERCC excision repair 6, chromatin remodeling factor)
- CREG1 (cellular repressor of E1A stimulated genes 1)
- CLSTN3 (calsyntenin 3)
- DEDD (death effector domain containing)
- FGFR4 (fibroblast growth factor receptor 4)
- NAPEPLD (N-acyl phosphatidylethanolamine phospholipase D)
- NPHP4 (nephrocystin 4)
- RCAN3 (regulator of calcineurin 3)
- PLSCR3 (phospholipid scramblase 3)
- WDSUB1 (WD repeat, sterile alpha motif and U-box domain containing 1)
- FGD1 (FYVE, RhoGEF and PH domain containing 1)
- SESN1 (sestrin 1)
- FGFBP1 (fibroblast growth factor binding protein 1)
- HBA1 (hemoglobin subunit alpha 1)
- TMEM63B (transmembrane protein 63B)
- TRIM9 (tripartite motif containing 9)
- PLOD2 (procollagen-lysine,2-oxoglutarate 5-dioxygenase 2)
- CCDC73 (coiled-coil domain containing 73)
- FDFT1 (farnesyl-diphosphate farnesyltransferase 1)
- LYSMD1 (LysM domain containing 1)
- TENT5A (terminal nucleotidyltransferase 5A)
- STIM2 (stromal interaction molecule 2)
- EGFL7 (EGF like domain multiple 7)
- PRKRIP1 (PRKR interacting protein 1)
- TP53I3 (tumor protein p53 inducible protein 3)
- ZC3H12C (zinc finger CCCH-type containing 12C)
- CCND1 (cyclin D1)
- PRG4 (proteoglycan 4)
- ADCY7 (adenylate cyclase 7)
- MCTP2 (multiple C2 and transmembrane domain containing 2)
- PHLDA3 (pleckstrin homology like domain family A member 3)
- BHLHE40 (basic helix-loop-helix family member e40)
- P4HA2 (prolyl 4-hydroxylase subunit alpha 2)
- TSSC4 (tumor suppressing subtransferable candidate 4)
- P4HA1 (prolyl 4-hydroxylase subunit alpha 1)
- UBTD1 (ubiquitin domain containing 1)
- ITGB1 (integrin subunit beta 1)
- CRTC3 (CREB regulated transcription coactivator 3)
- IREB2 (iron responsive element binding protein 2)
- TMEM208 (transmembrane protein 208)
- SLC27A3 (solute carrier family 27 member 3)
- HMOX1 (heme oxygenase 1)
- MEGF8 (multiple EGF like domains 8)
- CENATAC (centrosomal AT-AC splicing factor)
- SLC39A4 (solute carrier family 39 member 4)
- RBM42 (RNA binding motif protein 42)
- GALNT5 (polypeptide N-acetylgalactosaminyltransferase 5)
- BDP1 (BDP1 general transcription factor IIIB subunit)
- ZNF776 (zinc finger protein 776)
- TMEM165 (transmembrane protein 165)
- MISO1 (mitochondrial inner membrane subdomain organizer 1)
- FN1 (fibronectin 1)

Set: ABT-737
Link: https://pubchem.ncbi.nlm.nih.gov/compound/11228183
